Injury Presenting Pericyte-Derived Scarring GSE93976 1
Mus musculus, Enrichr library RNAseq Automatic GEO Signatures Mouse

Study: GSE93976
Set type: genes differentially expressed between conditions of a GEO RNA-seq study

Up-regulated or higher (250):
Fgf14, Dcp2, Scn8a, Gpr22, Bsn, B4galt6, Mapk8ip2, Kif5c, Htr1b, Mtmr7, Rgs7bp, Dlgap1, Lgi2, Add2, Fbxo41, Grin2a, Slc32a1, Dact3, Tln2, Pcdha11, Hcn4, Elfn2, Lsamp, Kcnc4, Kcnk12,
Hs3st5, Kcnc1, Diras2, Cnnm1, Ccdc85a, Dnajc5, Prkce, Dgkb, Gsk3b, Kif21a, Adcy3, Pgr, Nkiras1, Pcdhac2, Zdhhc22, Ankrd34b, Sv2c, Ppp1r9a, Rab9b, Slc6a17, Rgs17, Chrm2, Kcnb1, Gabrb3, Als2,
Slc24a2, Wdr7, Nalcn, Nyap1, Sez6, Scn2a, Hs6st2, Flywch1, Nrxn2, Napb, Eif5a2, Usp29, Slc29a4, Pabpc1l2b, Cckbr, Gad2, Rap1gap2, Arrb1, Akap6, Esrrg, Dnm1l, Dmxl2, Rps6ka2, Paqr9, Zyg11b,
Caskin1, Glra1, Camta1, Syngr1, Slitrk5, Dscam, Lingo3, Upf2, Elavl2, Uhmk1, Gpr158, Pip4k2b, Agap2, Nbea, Nrg3, Snrk, Entpd3, Negr1, Rab6b, Pde1b, Faxc, Mtcl1, Rbfox3, Kcnj3, Nalf1,
Ptprn, Fbxo44, Nrxn3, Herc3, Fgf12, Camk1d, Arfgef3, Gfod1, Napg, Sez6l, Slc8a3, Ttll11, Abtb3, Clstn2, Mapk9, Pgm2l1, Cpeb3, Sptbn2, Syt13, Cadm3, Lonrf2, Cacnb4, Orai2, Kif1a, Crtc1,
Necab1, Dpp10, Disp2, Fam169a, Fbxl16, Lrrc4, Wasf3, Tenm1, St8sia1, Slitrk1, Flrt1, Disp3, 1500011B03Rik, Sh3bgrl2, Map3k9, Scn4b, AI593442, Wnk3, Adarb1, Camsap1, Gabrb2, Syt6, St8sia3, Fhod3, Tbc1d30,
Peli3, Lingo4, Ywhag, Asic1, Adgrl3, Btrc, Kif3c, Ccser1, Nptx1, Gse1, A830018L16Rik, Zdbf2, Rab3c, Hecw1, Map7d2, Scn1a, Snap91, Grm5, Plcxd2, Cadps, Nxph1, Hcn1, Apba1, Ctxnd1, Gpr165,
Tiam1, Vstm2l, Cbarp, Sptb, Rufy3, Ano3, Tunar, Upp2, Cntnap2, Grin2b, Apc2, Erc2, Adam23, Ksr2, Sv2b, Spock1, Mfn2, Map1a, AI464131, Stxbp5, Rgs7, Kcna2, Kctd8, Ttbk2, Cracd,
Mfsd6, Rimkla, Kcnh5, Dennd5b, Hspa4l, Rasgrf2, Synj1, Nt5dc3, Prrc2b, Cdk5r1, Dtx1, Amph, Atp2b3, Kcna1, Frmpd4, Ttc3, Creg2, Rgs8, Nrip3, Chrnb2, Stxbp5l, Pcsk2, Lhfpl4, Rab15, Prepl,
B430305J03Rik, Dnm3, Adcy9, Cdk5r2, Ttbk1, Slc7a14, Rims3, Reps2, Lratd1, Dlgap3, Mtcl3, Htr2c, Wnk2, Dlg2, Kcnh1, Epb41l1, Dzank1, Gnl3l, Pde4d, Abr, Cyfip2, Neto1, Cep170b, Tcf20, Slc6a5

Down-regulated or lower (250):
9530068E07Rik, A2m, Actn1, Actn4, Adam17, Adamts1, Adamtsl4, Adgre5, Afap1l2, Aldh1a1, Ano6, Anxa2, Anxa3, Anxa5, Apobec3, Apoe, Arap3, Arpc1b, Atf3, Axl, Bmf, Bmp1, Bnip2, C1qa, C1qb,
C1qc, C4b, Capg, Casp12, Casq2, Cavin3, Ccdc190, Ccn5, Ccnb1, Ccnd1, Ccnd2, Cd109, Cd34, Cd44, Cd63, Cd9, Cdk4, Cdkn2c, Clic1, Clu, Cmtm3, Cmtm7, Cnn3, Col12a1, Col16a1,
Col27a1, Col3a1, Col4a1, Col4a2, Col4a5, Col6a1, Col6a2, Crip2, Csf1r, Csf2ra, Csf3r, Ctnna1, Ctsc, Ctsd, Ctsh, Ctss, Ctsz, Cx3cr1, Cyp4v3, Ddah2, Dhrs1, Dhrs3, Dmpk, Ecrg4, Eeig2,
Efemp2, Egfr, Emp2, Emp3, Eva1b, F3, Fam111a, Fam167a, Fes, Flna, Flnc, Fmnl3, Fosl2, Fstl1, Fxyd1, Fzd10, Gdpd3, Gfap, Ggt5, Ginm1, Gins2, Glipr2, Glis3, Gng5, Gpc4,
Gpx1, Grn, H1f2, Hacd4, Hbegf, Heg1, Hexb, Hspb6, Hspb8, Dap, Id1, Ifi27, Ifnar2, Igfbpl1, Ilk, Inppl1, Iqgap1, Iqgap3, Irf5, Irf8, Irf9, Itga5, Itga6, Itgam, Itgb1,
Itgb2, Itgb5, Elk3, Kcnj15, Kcnj2, Kctd11, Lamc1, Laptm5, Leprot, Lgals1, Lgals3, Lgi4, LHFP, Lhfpl2, Lima1, Loxl2, Lpl, Lyz2, Mamdc2, Mdfic, Mical1, Mob1a, Mpeg1, Msn, Mvp,
Myh9, Myo1f, Nek6, Nes, Nfkb2, Npnt, Tec, Oaf, Id3, P4ha3, Palld, Pamr1, Pbxip1, Pdcd1, Pdgfrl, Pdlim4, Pdlim5, Plat, Plau, Plekha2, Plekhg2, Plscr3, Plxnd1, Poglut3, Ppib,
Prkcd, Pros1, Psme2, Ptbp1, Ptger1, Pttg1ip, Ptx3, Pxn, Rab34, Rab3d, Rap2b, Rarres2, Rasal3, Rcn1, Rela, Rflna, Rgs1, Rhoc, Rps16-ps2, Rras, Rras2, Rrbp1, Rsu1, S100a10, S100a11,
S100a13, S100a4, S100a6, Sbno2, Sec61a1, Sgpl1, Spp1, Shc1, Sidt2, Siglecf, Sipa1, Slc12a4, Slc16a2, Slc16a3, Slc39a1, Sorbs3, Sulf1, Surf4, Synpo, Tagln2, Tapbp, Tax1bp3, Tcirg1, Tgfb1, Tgfb2,
Tgfbr1, Tgfbr2, Tgif1, Thbs2, Tln1, Tm4sf1, Tmem176a, Tmem176b, Tmem252, Tnfrsf1a, Tpm4, Tpp1, Trim12c, Trip6, Tuba1c, Tubb6, Uba7, Ucp2, Vasn, Vcl, Vim, Wasf2, Wwtr1, Yap1, Zfp185
